SDC1 KD human GSE23362 sample 1830
Homo sapiens, Enrichr library Gene Perturbations from GEO

Study: GSE23362
Set type: genes differentially expressed after knockdown, knockout, mutation or overexpression of the named gene
Resource: http://www.ncbi.nlm.nih.gov/geo/

Up-regulated or higher (251):
NR2F1 HNRNPUL1 CHRDL1 LAMTOR1 LINC00472 SLC16A9 SLC38A4 CAMLG AKT1S1 THBS2 LINC01111 PDGFC TMEM201 EEIG2 MATN3 ATP11C SH3PXD2A ARRDC4 TIPE1 PDK1 SLIT2 RTN1 EYA1 CCL26 HPSE
KCTD12 C3orf80 THAP9-AS1 NOG TRIB2 BDNF DFFB MIR646HG FOXQ1 MAPK3 KRCC1 SAR1B NINJ2 IL10RB FKBP1B AHCY FANCL MFSD6 LOXL1 ID2 CLIC3 MALAT1 TMEM200B SIMC1 CPT1C
PAXIP1-DT REEP1 FAM13C CRABP2 ZMAT3 OSGIN2 RBM38 ALCAM NUDT15 ANO10 FAM241A HPS3 SCAMP1 SOCS4 ARL5A LAMTOR3 PTPRG-AS1 TBC1D30 LMNB2 FAM8A1 GRB14 POLR1A C5 MATN2 SLC37A2
MAP3K21 EDIL3 AASS RXYLT1 CHST15 FLNC LSM14A GAN BMP4 HOMER1 GSTP1 MAGEF1 PPFIA2 CDC42 SLITRK5 LPL CIPC CYB5R4 CCDC190 SLC44A2 GPNMB CALHM2 TOP1MT GXYLT2 MED15
DANCR STARD4 EMC9 LOC100507448 DISC1 CPS1 PPDPF LSM7 KCNS3 HADH LOC283278 PRC1 ADAP2 GUCY1B1 SLC16A14 ASB8 CDKN3 NMU SEC24B HTRA1 TOB1 DPY19L2P2 GAS6 SLC39A4 ANAPC10
RUNDC3B NEXN S100A2 PRKAR2B PROCR POM121C FAM135A ADAMTSL4 C6orf147 ERMP1 NEAT1 RBPJ ACTR3C THG1L PRKXP1 TMEM170B QKI LINC00632 PDGFRL NANP SNRNP27 TAF5L MYL9 NELL2 ALYREF
PLPP4 DNMT1 PANK3 ZNF280C SHROOM2 XPR1 MDK RUSC1 SMAD2 TCFL5 EMP2 NDRG4 RBM15B TENM2 TMEM50B ZNF514 LOC729680 THOC6 FAM216A CPA3 TMEM184B CKB SS18L1 MRPS6 RBM11
GPR137C ZNRF3 MALL SURF4 ILF3 KRT80 SAC3D1 CD24 BRMS1L ZYX ALDH9A1 LOXL1-AS1 CNOT3 SPHAR CERK ACTG2 MYO18A CELSR2 MSLN ERMARD CYFIP2 NINL CTSH FAM111B THAP12
RDX TAGLN ICMT ZDHHC20 S100A4 TMEM41A DHX40 UBL7 SLAIN1 GOLGA4 SEMA4F NR2F2 SNHG9 NEGR1 SPOPL UCK1 LOC100506922 SYNGR3 SHANK3 GLO1 BLTP2 PABIR2 RAB27A ASH1L RCN2
NDUFA5 SFTA3 PGRMC2 CLPP FOXF2 DCXR ELOVL7 ELMOD1 POGLUT2 STEAP3 KLHL2 HMGN4 TTC3 OLFML2A FAM85A MIR210HG RYK FECH AK3 NOX5 MOGS STX2 LOC100507455 KIF11 ZNF618
SLC41A1

Down-regulated or lower (349):
MAPK6, LY96, AREG, PCK2, SSR3, ARID3A, TENT5C, RGPD8, LINC00996, PAQR6, TMEM156, LINC00326, LIPH, EBI3, OASL, LOC100506238, HYAL3, DDX60, H3P6, SLC46A3, RNF38, SERPIND1, KLRC1, ARL14, LOC100509961,
FASTKD5, ALG10B, KLF4, KLRC3, C1orf54, AKR1B10, TLK1, ZNF106, SERPINB7, ALOX5AP, CLMB, PMAIP1, ZFYVE26, TNFRSF1B, TRIM16, SH2D2A, DAW1, SLC7A11, CEP19, IFI44, GNB4, ZC3H12A, IFIT2, ESAM, LINC01094,
ITGB2, PTGS2, MIGA1, SUSD1, CEMIP2, CLIP4, SDC1, CACNA2D3, LSM11, PRSS12, LINC00911, ARPC1A, AADACP1, STYK1, TRAPPC14, CXADR, CYP3A5, KRTAP2-3, CYP1B1, YOD1, ODAPH, NLRP3, STARD3NL, SUSD5, HES4,
LYPLA1, CYP11A1, PLAAT4, F2RL1, STX11, NOSTRIN, FAM9B, NUAK2, IL6, AKNAD1, H2AZ2, THBD, SCG5, LOC100505592, TRIM6, SH3RF3, SGK1, PDCD10, ITPRIPL2, STING1, CXCL1, SEMG1, FBXW7, USP44, BSG,
YWHAG, HYAL4, PAFAH2, CLDN1, FAM222B, RASA2, USO1, LMBR1L, IL6R, KLHL15, SENP2, AOC2, LOC100287896, L3MBTL3, TMC6, SIGLEC15, OAS2, LOC100505794, MMP1, PIBF1, IL15, IL11, SAMD9, CCL3, TBC1D9,
KPNA5, HSD11B1, EYS, PON3, PPP1R15A, SOD2, MAP3K8, NFKBIZ, TLR4, FGF7P3, CXCL3, LOC101928710, BTN3A2, TNFSF18, BBS4, GFPT2, CMAS, FAM133A, GZMA, SIDT1, MIF4GD, TGFBR2, IL1R1, ADORA2B, MPP4,
BCL2A1, LMO2, CMPK2, RGS10, COQ5, IL1B, ATP10D, ZG16B, NCF2, LOC284336, SASH1, RGS17, C6orf58, RBKS, RIGI, SFTA1P, IL36G, VPS4B, EIF5A2, NEK10, LOC100129361, FUT4, EIF2S2, APOL6, MXD1,
ARHGAP9, BTN3A3, CTSS, QPCT, TCTA, IFIT3, EFCAB14, FKBP14, SSX1, CXCL5, LOC100131053, PLPP5, MREG, TBC1D7, SCML1, PXMP2, OSTC, HEATR5A, ZFP69B, TNFRSF10A, AP2B1, ATP6V1B2, PLGRKT, CXCL8, ETS1,
GGT5, DNAAF9, CCN2, STEEP1, TNIP3, CARD6, IFRD1, PBLD, SESN2, TET1, IL1A, SELENOT, SLC7A7, SLC22A4, GNB1, MLKL, TRIML2, DUSP22, TPP1, STXBP5, JAZF1, GNG11, FAM217B, CEACAM1, ZNF470,
SUPT3H, TPRA1, KDM7A, HACL1, PDGFA, RSAD2, PTX3, GBP4, C12orf60, LOC100505562, LOC645984, CTH, USP18, MAGED1, RPS6KC1, EML1, PI3, KBTBD8, CCNYL1, PGM2L1, ANXA3, CSF2RA, CPEB3, MFAP1, RNF4,
ZBTB34, LCN2, FAM43A, VNN2, TNFRSF11B, LINC00294, DLGAP1-AS2, ST3GAL1, TIPARP, LOC100130938, ZNFX1, POU3F2, HINT3, ISG20, ANKRA2, CYP1A1, HIVEP1, EIF4EBP3, CXCL2, JADE3, TGFBR3, IFIH1, APOL3, SERPINB4, GET3,
NR4A2, ZFAND2A, CASP7, IFIT1, TM9SF4, HERC5, RTP4, LAPTM5, LOC100506563, IL24, CRLF2, XPOT, RCSD1, AOC3, CSF3, BTN3A1, AMPD3, CASP1, OSBPL2, CTHRC1, ANXA10, TLR8-AS1, SLC16A1, SNX4, ATP13A2,
MB21D2, REEP3, YAP1, TMPRSS3, FERMT3, SERPINB2, PHACTR2, VNN3P, IL13RA2, EHD1, WNK4, ZNF678, TET3, CCL20, N4BP2, RAB11FIP2, DCP1A, RHEBL1, CXCL11, SLPI, ST8SIA4, LOC100506267, CDK6, GBP5, SERPINB3,
PPIC, ACOD1, TMEM71, CD274, SLC39A11, ATXN1, ARID3B, PEAR1, CARD16, DNAJB9, CARD8-AS1, TPRG1L, IL7R, EPHA2, SCML2, XIRP2, CX3CL1, ISG15, MMP3, CFAP300, MAN2A1, KLHL28, PLAU, CFP
